# 3d AMB

Organism: Rattus norvegicus
Source: Enrichr library TG GATES 2020
Set type: genes differentially expressed in rat or human cells and tissues after a compound
Resource: https://toxico.nibiohn.go.jp/english/

Genes (33):
Creg1 Isg15 Kng2 Pfkm Sult1c2a Pnpla3 Fnip1 Cdkl4 Spag9 Atp11c Akr1d1 Ak4 Trpm7 Ccdc125 Sybu Mx2 Traf6 Fbln5 Ifit3 Scpep1 Pou2f1 Epha2 Irf7 Strn Coa5
Phgdh Me1 Fam149a Ildr2 Fxyd1 Rnf38 Ophn1 Plekhh1
